# hydrocotarnine-4489

Organism: Homo sapiens
Source: Harmonizome dataset CMAP Signatures of Differentially Expressed Genes for Small Molecules
Set type: small molecule perturbation
Association: gene-small molecule associations by differential expression of gene following small molecule perturbation
Measurement: gene expression by microarray

Increased expression (99):
TNFAIP3, SEMA5A, CFLAR, CD1A, CLEC4E, ETS1, GLB1L, TBX2, NRF1, VPS37A, ZNF747, RANBP3, IL6, CYP1B1, KCNAB1, KCNA6, KRT19P2, WIZ, APAF1, ANGPTL2, PDE6C, DMC1, PTPRR, KIAA0319L, AKAP6,
G3BP1, FBXO11, MMP11, SCGB2A2, ATP6V0A1, GNL3L, ACSBG2, TSC2, ZNF652, TNFAIP2, EXOG, RALYL, IKZF5, FCGR2C, DCN, HOMER3, STOML1, CEACAM1, FUBP1, MAGEB2, DMP1, MIR9-1HG, DPYSL4, KIR2DL1, PFKFB2,
CCR5, TGFB1, GRK3, SUV39H2, NCOR2, KRTAP9-9, PCDHGC3, VAMP5, NR6A1, INSL4, STRN3, ARL3, PSG4, SLC35D1, CD34, RGS5, SEC14L5, PDK4, TCEAL2, HHAT, FARP2, H4C1, ATM, ANP32A-IT1, MCF2L,
HUS1, HGFAC, EDAR, OAS1, ZNF155, TCP11L1, ABCB9, TFEB, ARNT, CACNG1, TIAM2, LAPTM5, GSTT2, MORN1, KRT32, MMP14, LUZP4, CDK13, WWC1, CCNP, RIN3, SCML2, BCL11A, PDE4DIP

Decreased expression (98):
ABCA7, ADCY6, AMT, ANXA2P1, ATP6V1G2, BAHCC1, BFSP1, C14orf93, CCDC106, CCDC9, CCL27, CLDN11, CORO1A, CRELD1, CSF1R, CYP1A1, DDN, DEAF1, DOC2A, DRC9, EFNA3, EGF, ENTPD3, ERAP2, FAABTP,
FAAP100, FAM204A, FCGR2A, FGL1, FOXN2, GLS2, GNL1, GPATCH3, GRAMD1C, GTF3C5, GUCY1B2, H2AC14, H2AC18, IFIT3, IFT56, IL12RB1, IL33, IRAK4, IRF2BP1, ITPKA, KIAA0513, KIAA1549L, KRT31, KRT86, LMNB1,
LRRC61, LRRK1, LTC4S, LY86, MB, METTL16, MFAP2, MFSD6, MGC12488, MILR1, MMRN2, MNX1, MYOZ3, NIPSNAP3B, NKX3-2, NRTN, NT5M, NTSR1, NUDT11, NUP62CL, PARM1, PICK1, PID1, PLEKHA6, PPP4R3B,
RHPN1-AS1, RSPH14, RUNX1-IT1, RWDD2A, SETBP1, SLC16A10, SLC22A14, SLC38A10, SNPH, STAG3, SYNGR3, TAB1, TEAD3, TMEM8B, TPCN1, TRAIP, TRANK1, TRPV1, VN1R1, ZC3H12A, ZCWPW1, ZFHX2, ZNF197
